Tumor cell survival in the presence of CD8+ T cells in KPC, OT-I T cells 1.0 Ratio of effector cells/target cells
Mus musculus, BioGRID ORCS

Hit genes with a positive logfc increase resistance of pancreatic cancer cells to  cytotoxic T lymphocyte killing upon KO|Hit genes with a negative logfc  sensitize pancreatic cancer cells to  cytotoxic T lymphocyte killing upon KO

Cells: KPC (Pancreatic Ductal Adenocarcinoma Cell Line)
Setup: T cell exposure, 3 Days, OT-I T cells 1.0 Ratio of effector cells/target cells
Phenotype: cell proliferation
Library: Brie (mouse) (CRISPRn, knockout, Cas9)
Format: Pool, positive and negative selection
Genes scored: 66
Analysis: MaGeCK
Study: Frey N (2022), PMID 35379808

Hits (66):
- Rnf31 (ring finger protein 31): Log2FC -1.39
- Vps4b (vacuolar protein sorting 4B): Log2FC -1.27
- Ube2n (ubiquitin-conjugating enzyme E2N): Log2FC -1.16
- Adar (adenosine deaminase, RNA-specific): Log2FC -1.15
- Atg5 (autophagy related 5): Log2FC -1.11
- Ei24 (etoposide induced 2.4 mRNA): Log2FC -1.1
- Gpaa1 (GPI anchor attachment protein 1): Log2FC -1.09
- Tab2 (TGF-beta activated kinase 1/MAP3K7 binding protein 2): Log2FC -1.09
- Atg12 (autophagy related 12): Log2FC -0.969
- Socs1 (suppressor of cytokine signaling 1): Log2FC -0.962
- Tnfaip3 (tumor necrosis factor, alpha-induced protein 3): Log2FC -0.957
- Ube2l3 (ubiquitin-conjugating enzyme E2L 3): Log2FC -0.954
- Hsp90ab1 (heat shock protein 90 alpha (cytosolic), class B member 1): Log2FC -0.949
- Srebf2 (sterol regulatory element binding factor 2): Log2FC -0.938
- Irgm2 (immunity-related GTPase family M member 2): Log2FC -0.921
- Cflar (CASP8 and FADD-like apoptosis regulator): Log2FC -0.916
- Ddx5 (DEAD box helicase 5): Log2FC -0.873
- Gabarapl2 (GABA type A receptor associated protein like 2): Log2FC -0.869
- Aph1a (aph1 homolog A, gamma secretase subunit): Log2FC -0.857
- Traf2 (TNF receptor-associated factor 2): Log2FC -0.84
- Shoc2 (Shoc2, leucine rich repeat scaffold protein): Log2FC -0.832
- Tbk1 (TANK-binding kinase 1): Log2FC -0.824
- Ist1 (IST1 factor associated with ESCRT-III): Log2FC -0.795
- Med23 (mediator complex subunit 23): Log2FC -0.79
- Mvk (mevalonate kinase): Log2FC -0.773
- Pigt (phosphatidylinositol glycan anchor biosynthesis, class T): Log2FC -0.762
- Usp9x (ubiquitin specific peptidase 9, X chromosome): Log2FC -0.717
- Epg5 (ectopic P-granules 5 autophagy tethering factor): Log2FC -0.695
- Atg10 (autophagy related 10): Log2FC -0.694
- Otulin (OTU deubiquitinase with linear linkage specificity): Log2FC -0.672
- Atg7 (autophagy related 7): Log2FC -0.672
- Pigu (phosphatidylinositol glycan anchor biosynthesis, class U): Log2FC -0.667
- Psenen (presenilin enhancer gamma secretase subunit): Log2FC -0.667
- Kctd10 (potassium channel tetramerisation domain containing 10): Log2FC -0.658
- Ikbkg (inhibitor of kappaB kinase gamma): Log2FC -0.626
- Klf6 (Kruppel-like transcription factor 6): Log2FC -0.624
- Setd1b (SET domain containing 1B): Log2FC -0.615
- Nfkbia (nuclear factor of kappa light polypeptide gene enhancer in B cells inhibitor, alpha): Log2FC -0.604
- Pigk (phosphatidylinositol glycan anchor biosynthesis, class K): Log2FC -0.59
- N4bp1 (NEDD4 binding protein 1): Log2FC -0.567
- Senp8 (SUMO peptidase family member, NEDD8 specific): Log2FC -0.545
- Zc3h12a (zinc finger CCCH type containing 12A): Log2FC -0.54
- Kmt2a (lysine (K)-specific methyltransferase 2A): Log2FC -0.538
- Spns1 (SPNS lysolipid transporter 1, lysophospholipid): Log2FC -0.486
- Ipo8 (importin 8): Log2FC -0.476
- Rab3gap1 (RAB3 GTPase activating protein subunit 1): Log2FC -0.448
- Htr1f (5-hydroxytryptamine (serotonin) receptor 1F): Log2FC -0.44
- Cdkn2b (cyclin dependent kinase inhibitor 2B): Log2FC -0.431
- Plxnb2 (plexin B2): Log2FC 0.333
- Eif4g2 (eukaryotic translation initiation factor 4, gamma 2): Log2FC 0.629
- Tap2 (transporter 2, ATP-binding cassette, sub-family B (MDR/TAP)): Log2FC 0.653
- Fas (Fas cell surface death receptor): Log2FC 0.692
- Icmt (isoprenylcysteine carboxyl methyltransferase): Log2FC 0.694
- Tapbp (TAP binding protein): Log2FC 0.72
- Psme4 (proteasome (prosome, macropain) activator subunit 4): Log2FC 0.722
- Ptbp1 (polypyrimidine tract binding protein 1): Log2FC 0.831
- Tap1 (transporter 1, ATP-binding cassette, sub-family B (MDR/TAP)): Log2FC 0.836
- Ccm2 (cerebral cavernous malformation 2): Log2FC 0.934
- Kdm1a (lysine (K)-specific demethylase 1A): Log2FC 0.958
- Casp8 (caspase 8): Log2FC 1
- Fkbp1a (FK506 binding protein 1a): Log2FC 1.08
- Jak2 (Janus kinase 2): Log2FC 1.69
- Jak1 (Janus kinase 1): Log2FC 2.2
- Ifngr2 (interferon gamma receptor 2): Log2FC 2.23
- Stat1 (signal transducer and activator of transcription 1): Log2FC 2.24
- Ifngr1 (interferon gamma receptor 1): Log2FC 2.34
